Organism: Homo sapiens
Source: Enrichr library Sciplex Drug Perturbation Signatures 2025
Set type: genes differentially expressed after treatment with a drug or compound
Resource: https://jaspar.elixir.no/

Up-regulated or higher (499):
CCDC134, NEK1, BCAS3, CALR, NUDC, MESD, CKAP4, PTGES3, PCDH9, OAZ1, RPL18, HOMER2, TUFM, GDI2, RANBP10, SEC61A1, MEGF8, TCF7L2, SKP1, ADAM10, RNF43, DYNC2H1, TFPI2, RAD51B, MMAB,
AKR1C3, TSKU, GPRC5A, DUSP5, PDE7B, UBLCP1, PRSS23, PROC, PTRH2, CXXC1, GAPDH, GLYR1, CTSD, DCBLD2, KRT8, RFWD3, B4GALT5, SLC6A16, NAXE, GALNT10, TTLL10, FARP2, DIAPH2, LHFPL2, THSD4,
AKAP12, STX5, CLU, ACADVL, VTI1A, CADM2, EIF2S1, CSDE1, CPNE4, CCDC57, NFIA, ACOT7, CMIP, PKM, BNIP2, FDFT1, LRBA, PLCB1, PTP4A1, UBL4A, OSGEP, MIPEP, TRAPPC8, RSPO3, PTPN12,
LRP10, SCGB1D1, MPHOSPH9, RPS29, CCDC88A, ATE1, DUSP4, GPBP1, PTPRJ, ABL2, ATAD2B, BRCC3, CDC123, EGFR, RPL26, COX6B1, HGD, PCNP, GPC6, RPS4X, CD81, GHDC, RPL31, CCND1, ARID2,
LDLR, NFE2L2, UBAP2L, VEZT, LAMA5, RBMS2, ARPC4-TTLL3, MYH9, THSD7A, PTMS, VPS13B, RPS11, DOCK4, LPIN1, YWHAE, ATP5F1A, TRIP4, EHD2, LRP8, TMEM245, CADM1, CORO1B, SCD, EPHX1, EZH2,
CACNA2D1, ACSL3, ADD3, NDUFS8, SEMA3C, PPP6R3, TNFSF15, NAA15, PARK7, RPLP2, RFK, CCAR1, SAP130, URB1, FARS2, CDC42EP4, TPI1, FASTKD1, SEC14L4, BCAP29, EP400, PAQR5, AP2B1, BACE1, CEMIP,
STRBP, NFX1, UGDH, MPHOSPH8, S100A4, EIF4A3, SUSD6, ATP8B1, SMARCC1, TAF7, LAMP1, CNN3, TSPAN14, ITGB1, IP6K2, YIF1B, RRP7A, DAG1, SDC1, SRP72, XRCC5, SLC38A12, PDIA6, HADHA, FIGN,
MBOAT7, EPDR1, BRAT1, TGIF1, PRICKLE2, ARHGAP12, COL5A2, POLR2L, NRCAM, ARPC2, RBM41, UBC, RUFY2, BASP1, TTC1, ST3GAL2, HUWE1, COP1, C5, NEBL, FBXO33, PCSK7, PIAS1, AGR2, ATP1B1,
ATP6V0A1, ALCAM, PNMA2, STYXL1, FAM133B, ERGIC1, ATXN7, PCNX2, LTBR, SMC4, ACTN4, RPS17, FTO, CLDN2, EPC1, PERP, EIF4G3, WDR54, SRPK2, CARMIL1, EPHA3, LNPEP, TMSB10, TNFRSF1A, ZC3H13,
MEF2D, SCCPDH, PRRC2C, JUP, POLR2B, PACS1, MRPL30, AKR1B10, PLCE1, PCM1, DPYSL2, GTF3C1, CHLSN, EP300, NOP56, EPAS1, COPS3, IMMP2L, FNBP4, PALLD, P4HB, CLTC, CASK, MAP3K13, ABTB3,
MARCHF7, RTN3, RTN4RL2, SYT1, ARHGAP18, S100A10, ANXA1, CD151, MFSD12, RSF1, TAX1BP1, TMEM167A, CLEC16A, KANK1, UBAC2, FBXO17, FXYD5, LOC112694756, PDE4B, COX11, STARD13, CYBA, M6PR, COL4A5, SOCS6,
SLC2A13, DHCR24, ACOT9, NONO, PRKCA, MYO5C, CD44, GFM1, PFN1, NUBPL, UBA1, LAPTM4B, TNRC6A, FOXK2, MCM8, CRLF3, SWAP70, TCP1, PSMF1, SLC35B4, PSEN1, GATAD2B, NRIP1, SUCLG1, EPN1,
FN1, FLNA, TFRC, TTC19, LSM8, CAPN2, TMTC3, SYNJ2, MAML2, GINM1, GOLGB1, PPP3CA, CNIH1, GFOD1, FANCL, CNTLN, PSMD3, MBNL1, SFMBT2, IL6ST, SELENOI, MAML3, ERC2, ABCC5, PLEKHA5,
ANKS1B, EXOC5, ERH, TNS3, LINGO2, ITGA3, ALDH1A1, IGFBP4, NR6A1, CNTRL, RPS21, IGF1R, MUSK, MAP7, SMARCA1, SLIT3, WDR11, PIBF1, SYTL4, SLC38A1, AFTPH, TASP1, GNPTAB, TOM1L2, COPA,
KATNIP, NDUFAF2, MDM2, SLC44A1, AP1S3, MEGF9, NDUFB9, LCLAT1, GNS, HMGCS1, FAM20C, SPATS2L, QSOX1, SRPK1, EEF2, EIF4G1, ARPC5, SIPA1L3, ANAPC11, HIF1A, GPX2, ARHGAP24, ITGB5, APPL2, TM4SF4,
EHBP1L1, MGST3, HELZ, TMEM131, KRT7, PRDX5, CYP24A1, DST, SLC1A5, COLGALT1, SPECC1, PAPPA, G6PC3, RBFOX3, USP22, CC2D1A, RPL37A, UBB, SEL1L, CAPNS1, DCLK2, RPS16, AHNAK2, NPM1, GALNT1,
CORO1C, FBXL17, ZNF367, RNASEH1, ZMAT4, CUX1, MAP3K1, DHRS7, SPNS1, PHKA2, ACLY, KDELR1, HM13, NSRP1, CEP350, FKBP1A, NCKAP5, GDE1, HSP90B1, RHOF, RAB34, PON2, CREB3L2, CEP20, FBL,
CREB3L4, TSPAN15, NR2F6, TGFB2, RECQL5, MED12, NT5C2, NUAK2, PPHLN1, AKAP13, CEMIP2, BBS4, SLC7A7, AKR1C1, SLC38A10, MYL6, SIVA1, TRAM1, PTBP3, SNRPB, ZFP64, AOPEP, CHD4, SEC11A, PBX1,
COX4I1, SURF4, BCL2L1, ZFAND5, ARL4C, SLC7A5, RPL38, MCPH1, KIF3B, COL26A1, UMPS, AKR1C2, UBR2, PRKCSH, S100A6, LIMS1, NIPBL, RTL8C, PANK3, SCARA5, CD320, CYB5B, YWHAB, FADS2, RPS3,
BSG, COX8A, TEAD1, EIF1, DSG2, TGFBI, SSR4, TMEM267, SHOC2, RPS5, BRD7, DIPK1A, ITGA6, NPPC, CNNM1, TM9SF2, POTEF, ADAR, ELOVL5, SLC7A11, UBE2I, AKR1B1, KRT18, PTEN

Down-regulated or lower (500):
ABCC1, ABCC4, ABHD18, ACBD6, ACVR1, ADCY8, ADGRE5, AFF4, AGAP1, AGPAT5, AK1, AKT3, ALDH3A1, ALDH3B1, ANKRD11, ANP32B, ANXA11, ANXA2, ANXA4, APBB2, ARFGEF1, ARHGAP26, ARHGDIA, ARHGEF28, ARID4B,
ARIH1, ARMH3, ASAP1, ASH1L, ASPH, ASPM, ASXL1, ATP5MC2, ATRX, B4GALT4, BAIAP2L1, BAZ1A, BBX, BICRAL, BIRC6, BLM, BLTP2, BOD1L1, BPTF, BRAF, BRD10, BRD4, BRIP1, BTBD9, CA12,
CACNA1D, CAMK2D, CAMKMT, CARS1, CBFB, CCND3, CCNT1, CDC25C, CDC27, CDC42BPA, CDK17, CDR2, CENPF, CEP128, CEP170, CERS6, CFLAR, CHD1, CHD1L, CHD3, CHD6, CKAP5, CLASP1, CLIP1, CLMN,
CMC2, CMSS1, CMTM4, CNOT10, CNOT4, CNOT6, CNTNAP3B, COG7, COMMD10, COX5A, CP, CPEB2, CSGALNACT1, CSNK2A2, CUL3, DCAF7, DCAKD, DDX56, DENND1A, DENND4A, DERA, DGKG, DGKH, DHDDS, DHX9,
DIAPH1, DLG5, DNAAF9, DNAJC1, DNAJC10, DNAJC5, DNM2, DNMT3A, DOCK1, DOCK10, DPP8, DSCAM, DSPP, DTNB, DYNC1H1, EBF1, ECPAS, EEF1D, EEF2K, EFNA5, EIF2AK2, EIF3A, EIF3I, ELF2, EML4,
ENO1, EPC2, EPN2, ERBIN, ERC1, ETNK1, ETV6, EVI5, FAM107B, FAM135A, FAM222B, FANCA, FBXL20, FBXO11, FER, FEZ2, FGD6, FGFR1, FILIP1, FMN1, FNDC3B, FOSL1, GAB2, GABRB3, GALNT15,
GAREM1, GATAD2A, GBE1, GCLC, GFPT1, GMDS, GNAQ, GNB1, GNPDA1, GOSR1, GPATCH8, GPCPD1, GPR39, GRAMD1A, GSE1, GSK3B, GSR, GTF3C2, GULP1, H4C3, HDGF, HECW1, HERC2, HIPK3, HMGB1,
HNRNPC, HNRNPU, HP1BP3, HSP90AA1, ICE1, IDS, IGSF1, IGSF11, INF2, INPP4A, INPP4B, IPO7, IREB2, IRS2, ITCH, ITPRIPL2, JMJD1C, KANSL1, KCMF1, KDM2A, KDM5B, KDM6A, KEAP1, KIAA1671, KIDINS220,
KIF13A, KIF13B, KIF18B, KIFC3, KLHDC4, KLHL5, KMT2A, KMT5B, KNL1, KPNA2, KYNU, LASP1, LATS1, LDLRAD4, LGR4, LIMCH1, LIMD1, LPAR1, LPGAT1, LPIN2, LRMDA, LRP11, LRP1B, LRP5, LRPPRC,
LRRFIP1, LRRFIP2, LSM14A, LTAP1, LUC7L3, LUZP1, MACF1, MAP4, MAP4K3, MAPK14, MAPK6, MAST2, MAVS, MBTD1, MCU, MECP2, MED13L, MEF2A, METTL16, MIA2, MIA3, MKI67, MLLT3, MORF4L1, MPG,
MPRIP, MRPL13, MSH3, MUC5AC, MUC5B, MYADM, MYO10, MYO1B, MYO1D, MYO1E, NAMPT, NAP1L1, NBAS, NBEAL1, NCOR1, NECTIN2, NEDD4, NF1, NFIB, NHSL1, NINL, NOL10, NRAS, NRF1, NRG1,
NSD2, NSMCE2, NTN4, NUCKS1, NUDCD3, NUMB, NUP62, OGA, OLA1, OPA3, OPHN1, OSBPL8, OSBPL9, P4HA1, PAPOLA, PARD3, PARD3B, PARVA, PARVB, PCBP2, PDCD6IP, PDE10A, PDE4D, PDE8A, PDIA3,
PDS5A, PHACTR4, PHC3, PHF14, PHIP, PHYKPL, PI4KA, PICALM, PKN2, PKP4, PLCB4, PLEKHH2, PLXNA2, PMEPA1, POM121, POU2F1, PPP2R5C, PRKACB, PRKAR1B, PRKDC, PRPF40A, PRPF8, PSD3, PTER, PTGES2,
PTGR1, PTK2, PTPRG, PUM2, PUS7, QKI, RAB10, RAB2A, RAI14, RALA, RANBP9, RAP1B, RAPGEF1, RBM19, RBM39, RBM47, RBM6, RBPMS, RERE, RHOBTB3, RHPN2, RICTOR, RNF115, RNF130, RNF19A,
RNF216, RNF38, RNF4, RNPS1, ROBO1, RPL12, RPL13A, RPL15, RPL37, RPL8, RPLP1, RPN1, RPS6KA3, RPTOR, RRM1, RSL1D1, RUFY1, SBNO1, SCAI, SCFD1, SCRN1, SEC24D, SECISBP2, SENP6, SEPTIN6,
SEPTIN7, SERPINA2, SETD2, SETD5, SF3B1, SGCE, SH3BP4, SH3D19, SH3KBP1, SH3PXD2A, SH3RF1, SHANK2, SHLD1, SIK3, SIN3A, SINHCAF, SLC12A2, SLC22A3, SLC23A1, SLC25A13, SLC35F2, SLC41A2, SLCO3A1, SMC5, SMG6,
SMURF2, SMYD3, SNRNP200, SNTB2, SON, SPIDR, SPPL2A, SPTAN1, SPTBN1, SRRM2, SRSF11, SRSF4, SSH1, ST3GAL3, ST6GAL2, SVIL, SYAP1, SYNE2, SYNRG, TANC1, TBC1D2B, TBC1D5, TBC1D8, TBL1X, TBL1XR1,
TCF12, TCF25, TET3, TFCP2, TFDP2, TFPI, THOC2, THRB, TJP1, TLK1, TMC7, TMEM165, TMEM51, TNRC18, TOP6BL, TP53, TPR, TRIM28, TRIM33, TRIM37, TRIO, TRIP12, TRPM7, TTC17, TUBB,
TUBGCP4, TULP3, TXN2, TXNDC12, TXNRD1, UBA2, UBE2E1, UBE2H, UBE2K, UBE2R2, UBE3C, UBTF, UBXN7, UNC13B, USO1, USP32, USP36, USP9X, UTY, VAMP2, VCL, VDAC2, VMP1, VPS13A, VPS29,
VPS51, VPS8, VSIG10, WASF2, WDHD1, WDR20, WNK1, WNT7B, WWC2, WWOX, XPNPEP3, XPO1, XPO7, YAP1, YWHAQ, YWHAZ, ZBTB20, ZFC3H1, ZMYM2, ZNF496, ZNF518A, ZNF586, ZNF609, ZNRF3, ZSWIM6

Gene list: A549 BELINOSTAT 10NM 24H
